GSE185519 6 V 5 GILTERITINIB HUMAN
Homo sapiens, Enrichr library RummaGEO DrugPerturbations 2025

Study: GSE185519
Set type: genes differentially expressed after treatment with a drug or compound
Resource: https://rummageo.com/

Up-regulated or higher (250):
ABCA7, ACCS, ACTA2, ADA2, ADAMTSL4, ADGRE1, ALDH3B1, ANPEP, ANXA6, AOAH, AOC1, APOBEC3H, ARHGAP27, ARHGAP30, ARHGEF10L, ARHGEF11, ARHGEF40, ARSA, ARSD, ASAH1, BCL2L10, BRD3OS, BUB1B-PAK6, C11orf21, C16orf96,
C19orf38, C1orf115, C9orf72, CACNA2D3, CALCOCO1, CAMK1D, CARD9, CCDC149, CCNL1, CCR2, CD302, CD33, CD68, CD74, CD84, CEACAM4, CFAP92, CFLAR, CHFR, CHST13, CHST2, CIITA, CLASP2, COL24A1, CPNE1,
CSF1R, CSGALNACT1, CTSO, CX3CR1, CYBB, CYBRD1, CYP2B6, DAPP1, DOK3, EMILIN2, ERC2, F13A1, FAM43A, FCER1G, FCGRT, FGD2, FGL2, FGR, FIBCD1, FTCD, FZD2, GAS6, GDPD5, GGA2, GLIPR1,
GM2A, GNA12, GNB5, GNG7, GNS, GPCPD1, GPR162, GPR85, GRAPL, GRN, GSDME, GTF2IRD2B, H1-7, HLA-DMA, HLA-DQB2, HLA-DRA, HTRA3, IDS, IL10RA, IL13RA1, IL16, IL4R, IQSEC2, ITGB7, ITM2C,
JUP, KAT8, KCNK17, KCNMB1, KIAA0513, KLHDC8B, L1CAM, LAMP5, LILRB2, LIN7A, LPXN, LRRC24, LRRC25, LY6D, LY86, LZTS1, MAN2B1, MAP3K12, MAP3K14, MAP4K1, MEFV, MGAT4A, MILR1, MIMS2, MMP11,
MMP28, MPEG1, MPPE1, MPZL1, MS4A6A, MTARC1, MYL5, MYLK4, MYO1G, MYO9B, N4BP2L1, NAIP, NEK8, NFAM1, NHSL2, NID1, NISCH, NLRP1, NME8, NOTCH2NLC, NPAS3, NUDT16, NYNRIN, OPRL1, ORMDL1,
OXER1, P2RY6, PAQR8, PCDHA6, PECAM1, PFKFB3, PIK3IP1, PITPNM1, PIWIL4, PLD3, PLEKHA6, PLEKHO1, PPM1F, PRKAR2B, PROCR, PTAFR, PTGER2, PTPN2, PXMP2, QPRT, RAB37, RAB40B, RASA4, RASA4B, RASGRP4,
RBM47, RHBDF1, RIN3, RIPK3, RTN4RL2, RXRA, SAMHD1, SCIMP, SERPINB2, SEZ6L2, SFTPA2, SFXN5, SH3BGRL, SH3BP5, SH3TC1, SIGLEC14, SIRPB2, SLC24A4, SLC27A3, SLC2A6, SLC45A1, SLC45A4, SLC46A3, SLC4A8, SLCO3A1,
SMIM14, SORL1, SOX13, SPINT2, SRD5A1, STS, TAGLN, TENT5A, THBS4, TIMP2, TLE4, TMEM150B, TMOD2, TNFAIP2, TNFSF13B, TP53INP1, TRIM63, TRIQK, TSGA10, TSPAN14, TSPAN32, TSPOAP1, TTYH2, USP48, VAMP1,
VAMP3, VCAN, VEGFB, VIPR1, VMAC, VSIG10L, WASHC2C, WDR81, YPEL3, YPEL4, ZC3H6, ZFYVE28, ZMAT1, ZMAT3, ZMYM6, ZNF141, ZNF226, ZNF266, ZNF302, ZNF547, ZNF600, ZNF611, ZNF808, ZNF83, ZNF846

Down-regulated or lower (407):
AARS1, ABHD17C, ADM2, ADORA2A, AGAP1, AGMAT, AHSA1, AJUBA, ALDH1L2, ANKH, ANKRD9, APOL6, ARF6, ARHGAP44, ARHGEF2, ASCL2, ASPM, ASPNAT, ASS1, ATAD2, ATAD5, ATIC, B4GALT2, BAG2, BAG6,
BANK1, BAZ1B, BCAT1, BLM, BLMH, BRCA2, BRIP1, C5orf34, C6orf89, C9orf40, CACNA2D4, CAMK1, CAMKK2, CASP8AP2, CBX2, CCDC51, CCL5, CCNE2, CCNH, CD109, CD164, CD300A, CD3D, CDH24, CDIN1,
CDK9, CDT1, CENPO, CENPV, CEP57, CEP72, CHAC1, CHD1L, CHD7, CHST11, CKMT1B, CSE1L, CSNK1E, CSTF3, CTTN, CWC22, DBN1, DCTD, DDB1, DDX11, DDX59, DDX60, DESI2, DFFA, DHRS13,
DHRS9, DHX30, DIAPH1, DNA2, DNAAF5, DNAJA3, DNAJC11, DNAJC21, DONSON, DROSHA, DTL, DUSP14, DYNC1I1, E2F7, EME1, ENO1, ENPP2, ENTPD6, EPOP, ERG28, ERO1A, ETF1, ETV5, FAHD2B, FANCA,
FANCD2, FANCI, FARSA, FBXO22, FBXO45, FDPS, FIZ1, FKBP4, FOSL1, FSCN1, FUBP1, FXR2, GALM, GALNT14, GALP, GART, GATA2, GBE1, GEMIN5, GJA1, GLO1, GNPDA1, GRB10, GSTCD, GTF3A,
GTPBP1, HASPIN, HAUS6, HDAC9, HELLS, HMGA1, HMX2, HMX3, HSD17B12, HSPA4L, HSPB1, HSPD1, HSPH1, IARS1, IBTK, IFIT1, IFIT2, IFIT3, IFNB1, IFRD2, IL2RG, IL32, INPP5J, IP6K1, IQCB1,
IQGAP3, ITGB5, JMJD4, KAZALD1, KCNG1, KHDRBS1, KIF21B, KIF24, KLHL23, LAPTM4B, LARP4, LARS1, LCLAT1, LCP2, LDHA, LGALS9, LIMA1, LIMK2, LMAN1, LOC102724560, LONP1, LRATD2, LRPPRC, LRRC20, LRRCC1,
LTAP1, MACIR, MANF, MATK, MCM8, MEF2C, MEST, MEX3D, MFSD2A, MMS22L, MRC2, MRPL50, MRPS30, MSX2, MTAP, MTBP, MTERF3, MTF2, MTFP1, MTHFD1L, MTREX, MYC, MYO19, NAA15, NARS1,
NAT10, NAXE, NBDY, NCK2, NCOR2, NCR3, NCS1, NELFA, NES, NEXN, NGRN, NKRF, NLE1, NMD3, NME6, NONO, NOP14, NOP2, NR4A1, NREP, NUDCD1, NUP107, NUP155, NUP188, NUP205,
NUP35, NUP88, NVL, OCIAD2, OCSTAMP, ORM1, PACC1, PAICS, PAIP1, PALS2, PAQR4, PARP12, PCDHB11, PDCD2, PDCD7, PEX13, PFKP, PGAP4, PGK1, PHF14, PHF19, PHGDH, PHLPP1, PIM2, PKN1,
PLCG1, PLCXD1, PLIN4, PODXL2, POGLUT3, POLD1, POLE, POLK, POLR3E, PPM1E, PPME1, PPP2R2A, PRDM8, PREB, PRPF4, PSAT1, PSMF1, PTDSS1, PTK2, PTPN7, PUM3, PYCR1, PYCR2, PYGL, RAB6A,
RAD23A, RAD51D, RAD54L, RADIL, RARS1, RBBP8, RBM14-RBM4, RCC1, RDH10, REXO4, RFC5, RHOBTB1, RIPK2, RMC1, RNF145, ROCK1, RPL11, RPL22L1, RPP25, RPRD1A, RPRD1B, RPS6KA2, RTEL1, RTL8C, RXFP1,
S100A9, SCLT1, SCLY, SEPTIN11, SEPTIN8, SF3B3, SH3D19, SHOX2, SIAH2, SIGMAR1, SKA3, SLC1A5, SLC20A1, SLC25A1, SLC27A2, SLC27A4, SLC29A1, SLC35A4, SLC38A1, SLC38A2, SLC38A5, SLC6A8, SLC6A9, SLC7A1, SLC7A5,
SLCO4A1, SLCO4C1, SLFN13, SMG5, SMN1, SOAT2, SOX4, SPHK1, SPIN3, SREBF1, SRMS, SRPRA, SRRT, SRSF1, SRSF2, ST3GAL4, ST8SIA4, ST8SIA5, STAT1, STC2, STEAP1, STIP1, SUV39H2, SYNGAP1, TACR1,
TAF5, TARS1, TBC1D1, TCERG1, TCF7L1, TCOF1, TCP1, TEAD4, TENT4A, TGDS, THEM6, TIGD2, TLE5, TMEM68, TMEM97, TONSL, TP73, TRIM16, TRIM65, TRIM72, TRPV2, TSHZ1, TTC33, TTI1, TTL,
TTLL12, TUBB, TUBE1, TUBG1, TVP23B, UBA5, USP14, USP18, USP2, USP32, UXT, VARS1, VDAC1, VKORC1L1, VLDLR, VSIG2, WARS1, WDHD1, WDR76, WEE1, WT1, XAF1, XBP1, YARS2, ZBTB35,
ZCCHC7, ZDHHC13, ZGRF1, ZNF282, ZNF512B, ZNF714, ZNRF1
